Screen: Cell-essential genes in HCC78
Species: Homo sapiens
Database: BioGRID ORCS
Description: Genes with a Scaled Bayesian Factor (BF) greater than 0 were identified as fitness genes (hits) for this cell line in this CRISPR screen. The modified BAGEL analysis computed gene-level BFs by the sgRNAs by averaging them instead of summing them. A 5% FDR threshold was used.
Cells: HCC78 (Lung Cancer Cell Line)
Setup: Timecourse, 14 Days
Phenotype: cell proliferation
Library: Human CRISPR Library v.1.1 (CRISPRn, knockout, Cas9)
Format: Pool, negative selection
Genes scored: 17995
Analysis: BAGEL
Hit criterion: Score.1 (Bayes Factor) > 0.0
Study: Behan FM (2019), PMID 30971826

Hits (1044):
YBX1, XAB2, USP17L5, THOC2, SNRPG, SNRPE, SNRPD3, SNRPA1, SF3B5, RPS3, RPS28, RPS12, RPL34, RPL32, RPL31, RPL22, RPL15, RGPD6, RGPD2, RBX1, RAN, PSMC2, PSMB4, PSMA6, PRPF38A,
NPIPA5, SNU13, NEDD8, H2BC7, H2BC3, FAM86B1, ERVV-1, DHFR, DARS1, CSE1L, CDC27, POLR2A, KIF11, ABCE1, ADSL, ATP6V1A, ATP6V0C, RPS18, RPS23, RPL13, MYC, SARS1, UBA52, SNRPF, BIRC5,
RPL8, PSMA3, RPL3, EIF4A3, H2AC14, ALG1L1P, PRPF19, IPO13, DHDDS, ATP6V0D1, RPA3, KIF23, RPL11, PHB2, MAD2L1, RPS8, PUF60, RPL18A, PRELID3B, PAFAH1B1, CDK1, PRELID1, LSM3, RPS7, CCT6A,
RPLP1, PHF5A, SNRPD1, RHOQ, RPS19, RPL17, SF3B3, CKAP5, RPL27A, PSMA2, PHB1, DYNLRB1, RPS20, SF3B6, RPL5, PCNA, PSMG4, YARS1, POLD1, TOP2A, AURKB, SRSF7, PSMD12, POLR3B, ARIH1,
CDC7, SRP54, UBL5, VCP, RPA1, NUTF2, MFAP1, ACTR2, SRSF3, ACTR1A, ALG2, PSMC3, PSMD11, PGAM4, TYMS, EEF1A1, SMC4, EIF3B, LSM2, IARS1, RPL21, RPL37A, SPC25, CHMP2A, RPS21,
DONSON, RBMX, PSMA7, POLR2F, UBE2M, 729574, WDR43, SF1, PTPN11, TICRR, TBC1D3F, RPS5, PSMB2, PLK1, CTDP1, IPO11, DTYMK, SPC24, RPL36A, MED20, XRCC6, WDR33, TRMT112, FBXO5, RPL23,
H2AB1, EIF3F, NUP50, GTF2E2, HSBP1, NXT1, IMP3, RPS14, DAD1, RPS15, RPSA, RPS11, NAMPT, KARS1, TUBB, ANAPC10, PLGLB2, SMU1, RRM1, MCM7, TUBGCP4, SACM1L, EIF6, TSR2, PSMD3,
TPX2, POLR2B, EEF2, CDC45, PRAMEF6, EIF3A, EIF4E, BCL2L1, CRNKL1, RSL1D1, RFPL4A, CCT3, DTL, TINF2, RAD51, RHEB, RPL23A, ATP6V1B2, CENPM, MARS1, DNM1L, HNRNPK, VPS28, UBE2I, CDC23,
AARS1, ERH, WEE1, PRAMEF5, USP39, LSM5, MAK16, PRMT1, VCY, POLR1F, KRTAP9-4, PSMA1, COPB1, PSMB3, ELOB, RPLP2, RPAP1, U2AF1, NKX2-1, VPS25, PSMB5, SLC7A1, DDX21, NSF, ACTR10,
PSMB7, PAM16, TAF6, MED6, H2BC9, HMGCS1, WDR77, SNRNP200, ATP5F1A, TCP1, ATP6V1E1, RPS15A, GTF2A2, PSMA5, CDC123, SF3A1, DDX56, SRP19, GINS1, RPA2, GTF2H2, QARS1, CCNA2, ERCC3, SEC61A1,
RPL19, CPSF3, RPL7A, RCC1, PWP2, TRIM37, POLR2L, GTPBP4, CCND1, CDK4, DUT, RACGAP1, ISCU, FARSA, CCT4, COPS5, ANAPC1, COPB2, PPIL2, LSM4, MCM2, BCLAF1, RANGAP1, KCMF1, MED11,
MAT2A, GINS2, NARS1, GSPT1, MED28, ARPC4, NUP160, BCL2L2-PABPN1, MUC20, COPA, NXF2, PMF1, RABGGTB, DNM2, PRC1, POLR2G, PSMC6, SNRNP27, RPL6, PSMD6, VARS1, PFN1, CDC16, IFNA1, EIF2S3,
BANF1, CDC5L, PKMYT1, CENPE, KPNB1, PPAT, LAS1L, SLC7A5, PPIA, XPO1, SART3, UBR4, NUS1, NIFK, NPLOC4, PAK1IP1, DYNC1I2, NCBP1, ARL2, TOP1, WARS1, DDX18, MCM4, SNW1, NAA50,
POM121C, NUP98, BUB3, NELFCD, TUT1, RFC5, SEC13, RABL2A, DHX37, MFN2, FARSB, NOP56, KRTAP5-10, AMD1, MT1B, DMAP1, MED14, SUPT16H, TPT1, ESPL1, DDB1, NSL1, CIAO3, FNTA, ILF3,
CAPZB, NAT10, MYH9, COPS2, TRAPPC1, NDC1, RAMAC, PAICS, PPP4C, POLR1C, NELFB, RUVBL2, EIF2B5, ATP6V1G1, CLP1, INTS9, KNL1, RRM2, IGBP1, TSG101, RPS27A, SNRPD2, SNUPN, LDHA, TXN,
PDCD7, CWC22, CDT1, TNPO3, ATP6V1D, PLK4, MED31, NCBP2, EIF2B4, CSTF3, CDC42, TXNL4A, ELF3, EIF4A1, PSMD7, PPP1CB, YJU2, MT1A, ATP6V1C1, FBXW11, CCT7, NOP58, POLE2, ATL2, ATF4,
INTS6, PFDN6, POLR2D, RPL10A, RRP9, RPL7, TARS1, PRIM1, AKIRIN2, PSMD1, CPSF2, HYPK, TERF1, PSMD14, BRF2, PCYT1A, STN1, DHFR2, THOC5, CDK11A, NUP133, UBTF, POLR1H, EIF3D, EPRS1,
PA2G4, RPL36, CCT8, ABCF1, KRTAP9-6, NRDE2, CHCHD4, EIF2B3, PSMD13, RPL18, WDHD1, ATP1A1, SGO1, RPL14, USP18, TUBGCP3, DIMT1, PPAN, GMPPB, MAX, MZT1, MDN1, PSMC4, RTEL1, GGPS1,
SRSF10, HAUS7, RPS13, CHEK1, AFG3L2, CARS1, SS18L2, COPS6, DDX47, UBA1, NCAPG, CTPS1, YKT6, DR1, EFTUD2, SSRP1, PFDN2, PMPCA, TRIAP1, TRAPPC2, COPS8, EXOSC6, VCX, RBBP4, NUDT21,
CENPN, HARS1, NUBP1, PMPCB, YRDC, EXOSC3, MRGBP, HEATR1, SINHCAF, SSX4, ZBTB35, ACTG1, TTC7A, ATR, POLR3A, CCNC, RPL26, TUBG1, ETFRF1, KRTAP5-6, RPS4X, PPWD1, PRPF38B, SKA1, GGTLC2,
CUL4A, DYNC1H1, WDR82, MTBP, AQR, INCENP, DDX54, ARHGAP11B, RPL12, LARS1, INTS11, CCNK, MPHOSPH10, H3-4, LTO1, ARF4, POTEG, PDPK1, EXOSC9, TMED10, CDC20, EIF1AX, POP5, SF3A3, UBE2L3,
GTF2E1, BCL2L12, UPF2, H3C15, GARS1, CENPK, SDHC, MCM3AP, DDX10, ULBP2, IRF2BP2, ISY1, KRTAP5-1, METTL16, PPP1R12A, EAPP, NKAP, RPL35A, PLRG1, PRPF4, TMEM183A, ATP6AP2, POLR1E, USPL1, ANKLE2,
GOLGA6A, PISD, CHMP7, MT1E, EIF2S2, DDX20, PSMG3, NAPA, EIF5AL1, RNF113A, RACK1, UQCRFS1, CDK9, TONSL, EIF3I, PFAS, UBB, THAP5, SMS, PCBP2, TP53RK, EIF2S1, RPS6, TOP3A, RBBP8,
PRPF31, SMURF2, GPN1, UFD1, SAP18, RFC4, NRF1, RPL24, UTP15, ATP6AP1, SRF, NUP155, TAF10, WDR70, BYSL, HTATSF1, KIN, ELOC, RBM14, BCCIP, NAA15, POMP, SBDS, UTP20, ARCN1,
NDUFB3, CRCP, DENR, LIMS4, ATP5PB, CAD, DHX15, ARF1, BUD23, MRPS21, H2BC4, CFLAR, POLD2, FCF1, GRPEL1, SRSF11, COPG1, GAK, KRTAP5-11, SRSF6, MRPL34, HAUS1, GNL3L, CCT2, PCID2,
RUVBL1, TRAPPC8, BRF1, PSMA4, ZPR1, GNL3, EIF5A, IFNA21, HUWE1, CMPK1, U2SURP, CDC73, SRBD1, GPN2, SIN3A, SRSF1, XRCC5, LSM7, HMGA1, CRIPTO, PNPT1, SKA2, AAMP, TAF13, SENP6,
BTBD7, DEXI, RAD17, DHX16, TFDP1, CENPW, THOC7, RPS16, SNRPB, GRB2, TSACC, NELFA, SNF8, RBM22, ALG1, ADSS2, TUBA1C, ALG11, CLNS1A, H2AJ, ZNF705D, RPS2, NSA2, ANAPC4, VCX2,
MED18, CCT5, PRR13, CELSR2, RPS24, LCE1E, LETM1, RNMT, COPZ1, EIF1, PCM1, PRPF40A, EEF2KMT, IFNL2, MED22, PREB, SDE2, AP2S1, GLMN, DBF4, SART1, ZNF492, COPE, ARMC7, RPL27,
HAUS4, TRRAP, RPL35, CDC25B, CFAP298, CENPC, PCBP1, RIOK1, NOL10, SCD, TXNL4B, MAP1LC3B, NUP214, MCM5, ARHGAP11A, ATP6V1H, HNRNPA1, POLR2I, HJURP, PRAMEF11, FCGR2B, PRPF8, BMS1, ACAD8, RNF4,
LIMS3, RPL7L1, DDX5, RPL4, CFL1, COX17, RPL30, KIDINS220, CHMP4B, LTV1, RPS10, MST1, RPLP0, KAT8, THOC3, IL6ST, TUBA1B, PSMB6, SMC2, ORC6, SNAPC4, SRSF2, IFITM3, MED27, TTC27,
NUP43, RASA4, PRAMEF7, IMPDH2, RFC3, XPR1, PPP1R11, MRGPRX3, RPF2, RNGTT, LCE5A, GTF2IRD2B, HAUS6, TACC3, RCE1, DBR1, DCTN5, RPEL1, NUDT4, ATP5F1B, KRT81, CENPI, HINFP, LIN52, UBE2D3,
NDE1, METAP2, TUBB4B, HAUS8, RRP7A, ZNF320, WDR46, DDX49, USP10, SKA3, POTEJ, PGD, ZNF141, YAE1, SUPT6H, RSL24D1, OTUD5, WBP1, GFPT1, TTC1, SON, SNAPC1, NOL6, EWSR1, ARHGEF5,
PSMC1, PPP1R10, GPKOW, VCF2, UBA6, ATP5MG, GMNN, ZNG1A, RHCE, GTF2F2, NAA10, POLA2, FTSJ3, SUPV3L1, HMGCR, SUPT5H, POT1, RIOK2, AZI2, PPP1CA, EIF3M, MYBL2, NUP35, PPIL4, GINS4,
MCTS1, ATRIP, KRABD4, TCOF1, RFC2, SMC6, CENPA, PMF1-BGLAP, AURKA, METTL14, MICOS10, U2AF2, ZNF285, SLC34A2, GEMIN6, RPS9, BAK1, RARS1, TOMM40, E2F1, MASTL, TARDBP, MTREX, MED4, MCM3,
DHX8, VPS4B, LCE3D, CHMP3, TIMELESS, TOPBP1, SPOUT1, CNOT7, PHAX, RNF103-CHMP3, ACTL6A, SMC5, RPP38, NOTCH2NLA, CCNH, OGT, SEC61G, XCL1, TIMM13, HCFC1, SPDL1, AP2M1, YJU2B, BRD2, RRN3,
BUD31, WDR36, MEPCE, OGDH, KLF5, KRT86, NOL9, SMARCB1, CPSF6, RBBP6, PSMB1, BRI3, CST4, FDX2, SLC25A38, RTF2, ZNF765, PRMT5, LUC7L3, RSPH10B2, SLC25A3, SPMIP10, ZNF468, TUBGCP2, STX18,
TRAIP, CCDC144A, KRTAP10-4, GEN1, PTMA, TRIM49D1, AP1S2, ABHD17A, METTL15, ALDOA, BRPF1, AMY1B, EIF2B2, MT1F, VHL, TRAPPC3, EIF3G, DSN1, DDOST, IMP4, ARID4B, NOP16, TAF1C, NMT1, PPP1R14B,
NDUFS5, CMC1, SCGB1C1, CCNB1, EXOSC4, TMEM201, PES1, KRTAP19-7, WDR3, ARL4A, GEMIN8, POLR2C, GTF2B, POLR3F, USP5, EXOSC2, STRADB, ANGPTL5, TRA2B, UTP4, NCF1, UTP11, CNOT3, ARHGEF7, NIP7,
SAMM50, CTCF, SF3A2, EEF1B2, AIFM1, UBE2V1, TMEM50B, SFPQ, LLPH, ZNF143, FAM25A, SOD1, SNAPC3, PPP4R2, HNRNPL, NUF2, CHKA, INTS8, SUDS3, SPCS3, PWP1, SUZ12, DSCR4, GTF3C2, PPP1R7,
POTEI, RPP21, CHD8, MMS22L, EXOSC7, UPF1, DNAJC17, FNTB, ORC1, LSG1, ENY2, HUS1, SNAPC2, RALBP1, NSMCE4A, TFRC, TRPM7, TOMM22, ARHGEF35, DKC1, RAET1G, BNIP3, SLBP, TIMM44, EGR2,
ATP6V0B, GGTLC1, TMEM242, NOL8, PLCB3, SLC39A7, GTF2IRD2, COQ4, COPS4, YWHAE, POLD3, PRPF6, HAUS3, SMARCE1, ADH5, ANLN, NOC2L, GABARAP, KIAA2013, GUK1, LSM11, EIF3J, RGPD1, RRS1, RIC1,
TRIM49, NDUFB9, DGCR8, PHF10, TIPIN, GART, RPL26L1, KLF3, ADAR, AHCTF1, DNTTIP2, DPY19L4, KCNJ9, RAD21, EIF4H, SIGLEC11, RNF20, RBM25, UBAP1
